VU-0418946-1
Homo sapiens, Enrichr library LINCS L1000 Chem Pert Consensus Sigs

Set type: genes differentially expressed after treatment with a drug or compound
Resource: https://maayanlab.cloud/sigcom-lincs/#/Download

Up-regulated or higher (247):
PDLIM4, MOAP1, HILPDA, RNASET2, FHL2, CXCL8, ATXN1, KLF4, SLC2A1, ORAI3, DEPP1, UBE2E1, KLK11, KLF10, STK17A, SEC61G, ISG20, OXSR1, CHIC2, UPP1, CREB5, IL1A, KRT19, EGLN1, EIF1,
JUN, TPI1, PPFIA4, FNDC3B, DENND5A, STC1, PFKP, TFF1, TBC1D9B, IRS2, PNMA2, GBE1, HEPH, BEND5, GRB10, MAFF, LARP6, MAP1LC3B, SERINC1, BCL10, PTX3, FAM162A, ELL2, DDIT4, STC2,
SPOCK1, GOLGA8A, TXNIP, SLC2A3, PLAT, LIF, ENO2, VGLL4, PKM, P4HA1, ZNF274, AREG, RRAGA, TNFAIP8, EGR3, TNFRSF10B, AGR2, DSP, JAG1, IGFBP3, PPP1R13L, DUOX2, TMEM47, SLC6A8, TNIP1,
WSB1, CEBPG, GDF15, BMP2, FABP7, SDC2, DNAJB2, PLOD2, ATF4, IL13RA2, CAMK2N1, HERPUD1, TSC22D3, RAB20, TFF3, TGFA, RALGDS, AK4, SLCO4A1, JMJD6, SEL1L3, BHLHE41, ELF3, KLF5, ATF3,
DUSP6, NT5E, NUP58, ANKZF1, HK1, NRN1, SLC1A1, ADM, KLK10, ALDOA, OSBPL10, SLC7A1, PGK1, P4HA2, DPYSL4, OXTR, PLOD1, COXFA4L2, CLDND1, WDR45B, ZBTB38, PLAUR, CLDN4, BNIP3L, KLF6,
IL6ST, SDC4, RIOK3, FEZ1, IGFBP5, SPAG4, FAM13A, TNFRSF12A, PMEPA1, BTG1, PDIA3, RNMT, PGM1, MUC5B, CKB, GNAS, DDIT3, LMBRD1, LAMC2, ERO1A, BBX, GLRX, CRIP1, BIRC3, EIF4EBP1,
MTHFD2, NDRG1, AKAP12, MAP2K1, LOX, PPP1R3C, ZMYND8, GCNT3, EGLN3, TMEM45A, ARHGEF2, ASNS, PDGFA, FST, SERTAD2, IGFBP2, CEACAM7, BHLHE40, PFKFB3, DDX41, SERPINE1, NUPR1, GRAMD2B, CDKN1A, SAP30,
EGFR, FXYD3, CRIP2, ACKR3, JUNB, NFIL3, SLC16A1, PHGDH, DUSP5, JCHAIN, GALNT3, CREB1, ETS1, BTG2, VEGFA, KDM3A, KDM5B, SLC25A36, UGP2, CCNG2, MT3, MXI1, NARF, TRIB3, MMP10,
PHLDA2, DDB2, CHSY1, CDK19, CD55, LAMA3, LCN2, TF, FOSL1, HDAC9, RLF, PGAM1, YEATS2, IER3, OGA, PMAIP1, SLC16A3, GPRC5A, PDK1, VKORC1, GALE, HK2, RBPJ, HBEGF, SH3BGRL,
LAMB3, BNIP3, CYBA, EGR1, CDC42, ALDOC, INSIG2, GPC4, CCL20, APOD, GPI, NEDD9, ENO1, LGALS8, CEACAM6, ANGPTL4, SORBS2, CA9, FOXO3, ZNF654, EPHA2, VLDLR

Down-regulated or lower (246):
ABCA3, ABCB1, ABCF2, ABHD10, ACAT1, ADGRF5, ADH1B, ADIRF, AHSA1, AIFM1, AKR1C1, AKR1C2, AKR1C3, ALDH1A1, ALDH8A1, ANPEP, AQP3, ARMCX1, ASPN, ATG3, ATP5MC1, AURKA, BAG2, BBOX1, BIRC5,
BLMH, C1QA, C1QBP, C7, CAD, CALR, CBR1, CCL19, CCL5, CCNA2, CCNB2, CCND3, CCNF, CCT2, CCT7, CD14, CD8A, CDC20, CDC25B, CDCA3, CDKN3, CFB, CHGB, CHI3L1, CKS2,
CLPB, CLU, CLUH, COASY, COG7, COL3A1, COL6A3, COX16, CPB1, CPT1A, CRYZ, CX3CR1, CXCL10, CXCL12, CXCL9, CYB5A, CYP1B1, CYP4B1, DBF4, DCTPP1, DDX39A, DEPDC1, DHRS2, DIMT1, DKC1,
DLD, DLGAP5, DNAAF2, DNAJB1, DPAGT1, DPH2, EBNA1BP2, ECHDC3, EFEMP1, EIF2B3, ELAC2, EML3, ENG, EPHX2, ESR1, FABP4, FAH, FASN, FBLN1, FBP1, FDX1, FLAD1, FPGS, FZD2, G6PD,
GAL, GALNT11, GAS1, GATA3, GCH1, GCLM, GEMIN6, GIMAP4, GOT2, GRB14, GRWD1, GZMA, HERC5, HIBCH, HMGB3, HPGD, HSD17B10, HSPA1A, HSPA8, HSPB1, HSPD1, HSPE1, HSPH1, ID1, ID3,
IFI30, IFRD2, IGFBP4, IQGAP2, ISOC2, KCNS3, KIF14, KIF18B, KIF20A, KPNA2, LAMP3, LAP3, LARS2, LRP8, MAFB, MAGEH1, MDFIC, MECOM, METRN, MGP, MID1, MIS18A, MMACHC, MPP1, MPPED2,
MPZL1, MRPL12, MRPL20, MRPL3, MRPL4, MRPS12, MRPS28, NARS2, NDUFAB1, NDUFAF3, NEFH, NIPSNAP1, NNMT, NOP56, NPY1R, NQO2, NR1H3, NR2F2, NUP93, OLFML2B, ORC5, P2RX5, PALMD, PBK, PBX1,
PCOLCE, PFAS, PILRB, PIR, PLA2G7, PLAAT4, PLK1, PODXL, POLE2, POLR3B, POLR3E, POP5, POSTN, PPP2R1B, PRMT1, PRPF31, PSMB9, PSMD6, PSRC1, PTGER3, PVALB, QDPR, QPRT, RAD9A, RPP40,
RRP1B, RRS1, RUVBL1, RUVBL2, S100A8, SAMM50, SAXO6, SCML1, SDF2L1, SERPINH1, SFRP4, SLC25A15, SPR, SRGN, SRM, TACC3, TAF9B, TARP, TBC1D16, TBC1D4, TCTA, TDO2, THBD, THSD7A, TIMM13,
TMEM147, TMEM97, TNNT1, TOMM40, TOP2A, TPST2, TPX2, TRHDE, TRIM14, TSFM, TUBG1, TUFM, TYMP, TYROBP, UBE2C, UBE2S, UCP2, UROD, WDR77, ZMPSTE24, ZW10
